# BMS-536924

Organism: Homo sapiens
Source: Harmonizome dataset DeepCoverMOA Drug Mechanisms of Action
Set type: drug perturbation
Association: gene-small molecule associations by differential expression of gene following small molecule perturbation
Measurement: protein expression by mass spectrometry

High expression (99):
NR4A2, NR4A1, PDCD4, MAP3K11, TACSTD2, CYP1A1, TMT1A, SEMA3C, OASL, CYP24A1, TP53, CDKN1C, PIP, ATF3, FGFBP1, OPTN, COQ8A, FBXL8, TBX3, SULF2, SEMA3B, PBXIP1, CDKN1A, PDLIM3, TP53I3,
ITM2B, MDM2, MISP3, SLC49A4, CLDN3, ARG2, NR3C1, MAN1A1, PCMTD1, ELF3, TRIM2, SCNN1A, GRN, SYTL1, FN1, RTN2, MEGF8, CLK1, MLXIPL, FDXR, RFX5, ZNF888, PLCD1, TJP3, APOBEC3F,
PNPLA2, GDF15, ALDH6A1, PLD3, ELOVL6, LRP10, PTPRF, DDB2, F2R, FAS, BTBD8, ALDH3B1, IGFBP3, GRB7, H2AC18, TFDP2, SIDT2, PSMB10, PCMTD2, DHRS1, PAQR7, CST3, APOBEC3D, ABTB1, RBL2,
MARCKS, CLSTN3, ABAT, ACSF2, KDELR1, PLA2G6, CDA, TMEM87B, ZER1, KDELR2, PTPRD, MYL11, MPZL2, ENPP5, RIOX1, NIPSNAP3A, STING1, DHTKD1, CASTOR2, F5, PRMT2, FBXL20, PHLDA3, CLK4

Low expression (100):
- GREB1 (growth regulating estrogen receptor binding 1)
- AUNIP (aurora kinase A and ninein interacting protein)
- TRIB3 (tribbles pseudokinase 3)
- EGR1 (early growth response 1)
- RRM2 (ribonucleotide reductase regulatory subunit M2)
- TNS4 (tensin 4)
- ZNF555 (zinc finger protein 555)
- ARHGAP44 (Rho GTPase activating protein 44)
- CCNF (cyclin F)
- PCLAF (PCNA clamp associated factor)
- CCNA2 (cyclin A2)
- F3 (coagulation factor III, tissue factor)
- CDC6 (cell division cycle 6)
- CCNA1 (cyclin A1)
- SYTL3 (synaptotagmin like 3)
- UBE2C (ubiquitin conjugating enzyme E2 C)
- CDC20 (cell division cycle 20)
- VDR (vitamin D receptor)
- ODC1 (ornithine decarboxylase 1)
- PLK1 (polo like kinase 1)
- CLSPN (claspin)
- MRFAP1 (Morf4 family associated protein 1)
- IFFO1 (intermediate filament family orphan 1)
- CCNB1 (cyclin B1)
- EXO1 (exonuclease 1)
- BUB1B (BUB1 mitotic checkpoint serine/threonine kinase B)
- DNAH6 (dynein axonemal heavy chain 6)
- PTTG1 (PTTG1 regulator of sister chromatid separation, securin)
- MCM10 (minichromosome maintenance 10 replication initiation factor)
- ANLN (anillin, actin binding protein)
- GMNN (geminin DNA replication inhibitor)
- CDC7 (cell division cycle 7)
- CDCA5 (cell division cycle associated 5)
- KIF18A (kinesin family member 18A)
- CDKN3 (cyclin dependent kinase inhibitor 3)
- TK1 (thymidine kinase 1)
- KIF22 (kinesin family member 22)
- NRP1 (neuropilin 1)
- WDR76 (WD repeat domain 76)
- FBXO5 (F-box protein 5)
- TPX2 (TPX2 microtubule nucleation factor)
- MELK (maternal embryonic leucine zipper kinase)
- UBE2S (ubiquitin conjugating enzyme E2 S)
- SH3RF1 (SH3 domain containing ring finger 1)
- CCNB2 (cyclin B2)
- TOX2 (TOX high mobility group box family member 2)
- MYNN (myoneurin)
- AURKA (aurora kinase A)
- KIF2C (kinesin family member 2C)
- SASS6 (SAS-6 centriolar assembly protein)
- SPRY4 (sprouty RTK signaling antagonist 4)
- SACK1D (scaffolding CK1 anchoring protein D)
- ARHGAP11A (Rho GTPase activating protein 11A)
- EIF1AD (eukaryotic translation initiation factor 1A domain containing)
- DLGAP5 (DLG associated protein 5)
- ITGB3BP (integrin subunit beta 3 binding protein)
- LRR1 (leucine rich repeat protein 1)
- MLPH (melanophilin)
- SLC7A11 (solute carrier family 7 member 11)
- BUB1 (BUB1 mitotic checkpoint serine/threonine kinase)
- PIMREG (PICALM interacting mitotic regulator)
- KIF20B (kinesin family member 20B)
- BAIAP2 (BAR/IMD domain containing adaptor protein 2)
- DIAPH3 (diaphanous related formin 3)
- DNA2 (DNA replication helicase/nuclease 2)
- ARHGAP19 (Rho GTPase activating protein 19)
- TOP2A (DNA topoisomerase II alpha)
- ORC6 (origin recognition complex subunit 6)
- NES (nestin)
- TTK (TTK protein kinase)
- KPNA2 (karyopherin subunit alpha 2)
- PRR11 (proline rich 11)
- GSE1 (Gse1 coiled-coil protein)
- ANKRD39 (ankyrin repeat domain 39)
- KNL1 (kinetochore scaffold 1)
- SLBP (stem-loop histone mRNA binding protein)
- KIF11 (kinesin family member 11)
- RAD54L (RAD54 like)
- DTL (denticleless E3 ubiquitin protein ligase adapter)
- UBE2T (ubiquitin conjugating enzyme E2 T)
- VIM (vimentin)
- RAD54B (RAD54 homolog B)
- AMD1 (adenosylmethionine decarboxylase 1)
- TROAP (trophinin associated protein)
- GTSE1 (G2 and S-phase expressed 1)
- ZNF428 (zinc finger protein 428)
- ESCO2 (establishment of sister chromatid cohesion N-acetyltransferase 2)
- AKAP6 (A-kinase anchoring protein 6)
- HMGCS1 (3-hydroxy-3-methylglutaryl-CoA synthase 1)
- OBI1 (ORC ubiquitin ligase 1)
- KIF18B (kinesin family member 18B)
- HMMR (hyaluronan mediated motility receptor)
- FLII (FLII actin remodeling protein)
- ETS2 (ETS proto-oncogene 2, transcription factor)
- BCAR3 (BCAR3 adaptor protein, NSP family member)
- TYRO3 (TYRO3 protein tyrosine kinase)
- CDCA8 (cell division cycle associated 8)
- ALOXE3 (arachidonate epidermal lipoxygenase 3)
- PBK (PDZ binding kinase)
- PHLPP2 (PH domain and leucine rich repeat protein phosphatase 2)

Link: https://pubchem.ncbi.nlm.nih.gov/compound/135440466
